ECT2
Homo sapiens, Harmonizome dataset CM4AI KOLF21J CRISPRi Gene Perturbation Atlas

epithelial cell transforming 2. The protein encoded by this gene is a guanine nucleotide exchange factor and transforming protein that is related to Rho-specific exchange factors and yeast cell cycle regulators. The expression of this gene is elevated with the onset of DNA synthesis and remains elevated during G2 and M phases. In situ hybridization analysis showed that expression is at a high level in cells undergoing mitosis in regenerating liver. Thus, this protein is expressed in a cell cycle-dependent manner during liver regeneration, and is thought to have an important role in the regulation of cytokinesis. Several transcript variants encoding two different isoforms have been found for this gene. [provided by RefSeq, Apr 2012] (NCBI Entrez Gene Database, 1894)

Set type: gene perturbation
Association: gene-gene perturbation associations by differential expression of gene A following perturbation of gene B
Measurement: gene expression by RNA-seq

Increased expression (323):
CPM, QKI, ARHGEF37, TMEM100, FOXG1, DUSP19, PNPLA4, MROH7, MAFB, GMPR, SOX15, BTC, NAALADL1, ATP2C2, ZNF582, PLA2G4B, STAB1, BANK1, ACSL1, EXD1, FLOT2, PER2, SH3RF2, KRTDAP, N4BP2L1,
OCA2, GSG1, SYNDIG1L, NPIPB12, ERBB4, UBALD2, ADHFE1, FGL2, THAP4, ALOX15, TRIM47, SLC46A1, OR51A7, SLC46A3, PCGF5, EGFL8, PTX3, LIPH, YY2, CIART, LBX2, DNAJC5G, C1R, SLC5A9, VTN,
NETO2, ADAMTS9, SPNS2, CHRND, COLEC11, LOC102723564, CTRL, ADAMTS15, PCDHB9, KCNJ2, TDRD6, COL16A1, TNC, FABP6, FSD2, VAMP5, ZNF230, SIRPB2, GCKR, MPZ, TRPV4, ADAMTSL2, KCNJ4, LMO1, ECSCR,
CACNA1I, TRIM45, BOLA2B, PNMA2, PZP, ZNF324, IQCJ, MRPL53, ADTRP, PDZD7, SH2D5, VDR, SFTPD, PRH1-TAS2R14, DUSP1, FIMP1, ANO9, TMPRSS9, SMPX, PPP1R17, NBPF10, NHLH1, ASB2, MIOX, RAB32,
BHLHE41, KCND3, KCND1, CD72, HTR3E, ADGRG3, FDXACB1, ANKRD42-DT, DRC3, C2orf92, H2AC7, CLEC20A, ARMH2, PJVK, CHCT1, CFAP157, METTL27, TENT5C, KIAA0040, USP6, SAPCD1, YIPF7, GRAMD1C, F3, WDR93,
CACNA1G, PTPRQ, CCDC81, OAS3, COX7A1, RILP, LIPI, OR2A7, ELAVL3, ST8SIA3, GUCA1B, P2RY8, KLHL34, GJA1, CCDC110, IL4I1, IRF7, CD48, PABPC1L2B, FGFBP3, C5, RBM44, ATP2B2, SPDYE16, C1QTNF2,
ZNF256, CYP11A1, CDK3, HLA-DRA, TMEM233, SP140, ACTA1, AXDND1, KCNG3, ZNF287, RASSF6, PDGFRB, KLHL6, AQP3, KLRB1, PXMP4, QSOX2, ANKRD61, CDHR4, EMX1, ERICH6B, TMEM204, MEGF10-DT, HTR1E, APBB1IP,
MUC16, SPATA45, ZDHHC11B, CERKL, CNBD1, SPATA32, ONECUT2, MPZL3, HTR2B, TTBK1, ZNF365, INSC, GAL3ST4, CCDC154, ALPK1, TMEM132E, KCNK2, GHDC, NLRC3, ISLR, AEBP2, PLCD3, PHOX2A, IFI35, DCX,
SLA, SERPINB3, ADCY10, AHRR, CASQ1, CEND1, VGF, BTG4, DDIT3, LRRC24, GALNTL5, ADGRD1, CTSK, IL11, SEC14L5, TEKT5, EMILIN1, SIAH3, DCDC2B, KLK3, CFAP44, FSHR, RCE1, USP35, CFAP61,
TPCN1, HTR1B, VWF, TMEM200B, DNAJC21, CPLX1, CEBPD, AP3S1, MDN1, OR6B1, CLEC2L, HELZ2, PSTPIP1, GALNT9, AZU1, OPN1SW, MST1R, PYGM, MAFA, VPS37D, OR52A1, SNAI2, TMC2, FBXL16, ETV2,
SURF4, TPPP, BIVM, OSMR, ZNF804A, SLC10A3, ATAD3C, TECTA, DDX53, CCDC80, BTBD19, SDSL, TTC36, POTEF, CD8A, SEMA7A, MST1, SULT1C4, LAMP3, RNF222, KCTD11, PSORS1C2, TIMP3, SPTB, WDFY4,
CD8B, ZNF829, NPAS2, TBC1D28, CARNS1, FES, PTPN7, CFAP221, DPY19L2, CR1L, ZBTB3, HAS3, TXNDC15, RETREG1, SMURF1, ETFDH, MFSD11, KIF20B, ALAS1, FAT3, GALM, TUFT1, SLC35D1, TMEM143, DVL2,
POC5, WIPF1, UBL5, NUP107, ABCG1, GLYATL1, KBTBD3, PLD1, AP1S2, FAM3C, TLE4, FAM151B, B4GALT7, DECR1, MYLIP, KDM2A, ZNF440, BLM, CXXC5, FAM117A, DHX15, MTM1, ZNF398

Decreased expression (159):
ERF, LLGL1, ZNF775, RAB42, RABEP2, P4HA3, POC1B-DUSP6, PCDHB5, MEI4, FUCA1, ZNF500, CKMT2, GM2A, H3C6, AMER1, ATP9A, MYG1, NNAT, PGLS, KCNB1, PDLIM3, ELMO1, KCNE5, ADM, LGI2,
DNAJA4, FAM86B2, CXCL3, PLXNB1, FABP5, ESRRB, MACF1, CEP152, NAGA, REPS2, LMO3, CPT1B, RNF41, PLAGL1, COQ10A, GPX1, KLHDC7A, CUL9, SLC8B1, NFIC, CYRIA, MTARC1, GATD3, SPDYE21, ZBTB22,
SRXN1, CFAP45, PLEKHG4, ZNF852, PLEKHA5, ASPHD2, SERTAD2, CLIP3, ACP1, PGD, TIFA, RPSA2, G0S2, ATP10D, PVALB, ITGA4, GRM1, EMG1, PSEN2, FLNC, TRIM58, TBXAS1, RIMS3, TIGD5, TIMP4,
RPL7, INMT, SLC35F1, NICN1, SLC17A9, SPR, ZNF304, DLGAP3, KDM5A, SPRYD4, SHANK2, CNOT9, TNFAIP8, RNF26, NRG3, EAF2, ATP1A3, ZC3H14, CENATAC, PRKACB, EME2, EHD2, CAPN12, PROCR, CCDC181,
SEC14L4, PPP1CA, C6orf136, PILRA, NR1H3, ISG20, DGKQ, FUZ, SNAI1, SMIM7, BMPER, EFHC2, CCDC39, PCDHA10, ATG10, COX14, VRK3, FKTN, DPYSL4, IGSF6, ADAMTS19, TRPC5, HEMK2, USP51, TSPOAP1,
ZFAT, GNAZ, TIPE1, CRLF1, PWP2, GRIK1, ICAM3, SMAD7, PTP4A3, IK, METTL13, ANAPC13, SLC5A6, ECI2, PPP4R4, BST2, PIK3CA, NDUFA8, ACSF3, CDK12, CNOT1, ZSCAN5A, GALNT6, TMEM126A, TBC1D16,
HIF1A, MAD1L1, EIF2S3, PSMD2, IPO7, TTLL7, RNGTT, HMGXB4, ZNF700
